Organism: Homo sapiens
Source: Harmonizome dataset CMAP Signatures of Differentially Expressed Genes for Small Molecules
Set type: small molecule perturbation
Association: gene-small molecule associations by differential expression of gene following small molecule perturbation
Measurement: gene expression by microarray

Increased expression (98):
- UGT2B28 (UDP glucuronosyltransferase family 2 member B28)
- RPL35A (ribosomal protein L35a)
- DDIT4 (DNA damage inducible transcript 4)
- ITIH4 (inter-alpha-trypsin inhibitor heavy chain 4)
- SCN3A (sodium voltage-gated channel alpha subunit 3)
- TGFB2 (transforming growth factor beta 2)
- FST (follistatin)
- ETS2 (ETS proto-oncogene 2, transcription factor)
- CXCL1 (C-X-C motif chemokine ligand 1)
- ADGRB2 (adhesion G protein-coupled receptor B2)
- SLC30A1 (solute carrier family 30 member 1)
- AKR1C2 (aldo-keto reductase family 1 member C2)
- PKD1 (polycystin 1, transient receptor potential channel interacting)
- SLC26A3 (solute carrier family 26 member 3)
- TNFAIP3 (TNF alpha induced protein 3)
- COPE (coat protein complex I subunit epsilon)
- TRIM16 (tripartite motif containing 16)
- PHOX2B (paired like homeobox 2B)
- SCD5 (stearoyl-CoA desaturase 5)
- RNMT (RNA guanine-7 methyltransferase)
- CLCN7 (Cl-/H+ antiporter 7)
- LRRC1 (leucine rich repeat containing 1)
- SCN11A (sodium voltage-gated channel alpha subunit 11)
- NAV3 (neuron navigator 3)
- FKSG49 (hepatocellular carcinoma-associated antigen HCA25b)
- SH2D3A (SH2 domain containing 3A)
- STC2 (stanniocalcin 2)
- LOC399491
- SLC3A2 (solute carrier family 3 member 2)
- CHAC1 (ChaC glutathione specific gamma-glutamylcyclotransferase 1)
- HMOX1 (heme oxygenase 1)
- RHOB (ras homolog family member B)
- C1orf116 (chromosome 1 open reading frame 116)
- UCP2 (uncoupling protein 2)
- CXCL8 (C-X-C motif chemokine ligand 8)
- KIF13A (kinesin family member 13A)
- NR4A1 (nuclear receptor subfamily 4 group A member 1)
- CES3 (carboxylesterase 3)
- ADAMTS1 (ADAM metallopeptidase with thrombospondin type 1 motif 1)
- NEAT1 (nuclear paraspeckle assembly transcript 1)
- USP34 (ubiquitin specific peptidase 34)
- ATF3 (activating transcription factor 3)
- HIRA (histone cell cycle regulator)
- HBEGF (heparin binding EGF like growth factor)
- SAMD4A (sterile alpha motif domain containing 4A)
- CLDN1 (claudin 1)
- IL11 (interleukin 11)
- PIP5K1A (phosphatidylinositol-4-phosphate 5-kinase type 1 alpha)
- AUTS2 (activator of transcription and developmental regulator AUTS2)
- PTPRE (protein tyrosine phosphatase receptor type E)
- SFT2D2 (SFT2 domain containing 2)
- DNM3 (dynamin 3)
- KLF6 (KLF transcription factor 6)
- HNRNPM (heterogeneous nuclear ribonucleoprotein M)
- C8ORF60
- SH3GL3 (SH3 domain containing GRB2 like 3, endophilin A3)
- SNRK (SNF related kinase)
- AREG (amphiregulin)
- LMO7 (LIM domain 7)
- NPC1 (NPC intracellular cholesterol transporter 1)
- TPP1 (tripeptidyl peptidase 1)
- NRP1 (neuropilin 1)
- TSPYL2 (TSPY like 2)
- DDIT3 (DNA damage inducible transcript 3)
- ZNF721 (zinc finger protein 721)
- DENND3 (DENN domain containing 3)
- POLG (DNA polymerase gamma, catalytic subunit)
- CXCL3 (C-X-C motif chemokine ligand 3)
- LCMT2 (leucine carboxyl methyltransferase 2)
- DUSP1 (dual specificity phosphatase 1)
- CD200 (CD200 molecule)
- MED13L (mediator complex subunit 13L)
- SLC7A11 (solute carrier family 7 member 11)
- PGF (placental growth factor)
- AKR1C1 (aldo-keto reductase family 1 member C1)
- IL6 (interleukin 6)
- DNAJB9 (DnaJ heat shock protein family (Hsp40) member B9)
- HERPUD1 (homocysteine inducible ER protein with ubiquitin like domain 1)
- TRIO (trio Rho guanine nucleotide exchange factor)
- CD1A (CD1a molecule)
- CYP3A4 (cytochrome P450 family 3 subfamily A member 4)
- CDH19 (cadherin 19)
- CADM1 (cell adhesion molecule 1)
- MAN2C1 (mannosidase alpha class 2C member 1)
- GK (glycerol kinase)
- CSE1L (chromosome segregation 1 like)
- ZFHX2 (zinc finger homeobox 2)
- FLCN (folliculin)
- ADAM12 (ADAM metallopeptidase domain 12)
- CXCL6 (C-X-C motif chemokine ligand 6)
- CSNK1E (casein kinase 1 epsilon)
- PROM1 (prominin 1)
- STX2 (syntaxin 2)
- CEP152 (centrosomal protein 152)
- PTGS2 (prostaglandin-endoperoxide synthase 2)
- CXCL2 (C-X-C motif chemokine ligand 2)
- UBE2H (ubiquitin conjugating enzyme E2 H)
- TAF9B (TATA-box binding protein associated factor 9b)

Decreased expression (100):
- CRIP1 (cysteine rich protein 1)
- ZDHHC11 (zDHHC palmitoyltransferase 11)
- CYP2R1 (cytochrome P450 family 2 subfamily R member 1)
- PCYT2 (phosphate cytidylyltransferase 2, ethanolamine)
- KCTD3 (potassium channel tetramerization domain containing 3)
- MFGE8 (milk fat globule EGF and factor V/VIII domain containing)
- RFX7 (regulatory factor X7)
- MUL1 (mitochondrial E3 ubiquitin protein ligase 1)
- MTMR6 (myotubularin related protein 6)
- COL17A1 (collagen type XVII alpha 1 chain)
- EPN3 (epsin 3)
- ZC3H7A (zinc finger CCCH-type containing 7A)
- JCAD (junctional cadherin 5 associated)
- DHRS11 (dehydrogenase/reductase 11)
- MX1 (MX dynamin like GTPase 1)
- SLC35C1 (solute carrier family 35 member C1)
- ODAD2 (outer dynein arm docking complex subunit 2)
- FSD1 (fibronectin type III and SPRY domain containing 1)
- CPT2 (carnitine palmitoyltransferase 2)
- SUGCT (succinyl-CoA:glutarate-CoA transferase)
- TNFRSF11A (TNF receptor superfamily member 11a)
- GRWD1 (glutamate rich WD repeat containing 1)
- FYCO1 (FYVE and coiled-coil domain autophagy adaptor 1)
- SPATA7 (spermatogenesis associated 7)
- CD70 (CD70 molecule)
- ERN2 (endoplasmic reticulum to nucleus signaling 2)
- FKBPL (FKBP prolyl isomerase like)
- ZC3H3 (zinc finger CCCH-type containing 3)
- ENTPD3 (ectonucleoside triphosphate diphosphohydrolase 3)
- H1-4 (H1.4 linker histone, cluster member)
- TAF15 (TATA-box binding protein associated factor 15)
- SCARA3 (scavenger receptor class A member 3)
- DCLRE1A (DNA cross-link repair 1A)
- PRKCD (protein kinase C delta)
- SRBD1 (S1 RNA binding domain 1)
- H1-3 (H1.3 linker histone, cluster member)
- DNAL4 (dynein axonemal light chain 4)
- NDE1 (nudE neurodevelopment protein 1)
- TGFBI (transforming growth factor beta induced)
- MXD3 (MAX dimerization protein 3)
- PHF14 (PHD finger protein 14)
- HSD17B8 (hydroxysteroid 17-beta dehydrogenase 8)
- COQ9 (coenzyme Q9)
- CATSPERZ (catsper channel auxiliary subunit zeta)
- AKTIP (AKT interacting protein)
- ACADS (acyl-CoA dehydrogenase short chain)
- PALMD (palmdelphin)
- P2RY6 (pyrimidinergic receptor P2Y6)
- HOXA10 (homeobox A10)
- HOXB13 (homeobox B13)
- LOC730101 (uncharacterized LOC730101)
- ZBED8 (zinc finger BED-type containing 8)
- CAND2 (cullin associated and neddylation dissociated 2 (putative))
- ASAP1-IT1 (ASAP1 intronic transcript 1)
- MAP3K2 (mitogen-activated protein kinase kinase kinase 2)
- NCAPH (non-SMC condensin I complex subunit H)
- SNHG3 (small nucleolar RNA host gene 3)
- NR3C2 (nuclear receptor subfamily 3 group C member 2)
- IL15RA (interleukin 15 receptor subunit alpha)
- HYI (hydroxypyruvate isomerase (putative))
- IFIT1 (interferon induced protein with tetratricopeptide repeats 1)
- TUBB2B (tubulin beta 2B class IIb)
- DTL (denticleless E3 ubiquitin protein ligase adapter)
- ANXA10 (annexin A10)
- CDC40 (cell division cycle 40)
- CZIB (CXXC motif containing zinc binding protein)
- ZNF32 (zinc finger protein 32)
- SYNE3 (spectrin repeat containing nuclear envelope family member 3)
- ARHGEF1 (Rho guanine nucleotide exchange factor 1)
- DENND2B (DENN domain containing 2B)
- PCYOX1L (prenylcysteine oxidase 1 like)
- FZD4 (frizzled class receptor 4)
- CENPE (centromere protein E)
- KIRREL1 (kirre like nephrin family adhesion molecule 1)
- E2F8 (E2F transcription factor 8)
- DEPDC1 (DEP domain containing 1)
- PCF11 (PCF11 cleavage and polyadenylation factor subunit)
- CDK9 (cyclin dependent kinase 9)
- IL17RB (interleukin 17 receptor B)
- TNRC6B (trinucleotide repeat containing adaptor 6B)
- GET1 (guided entry of tail-anchored proteins factor 1)
- MCTP2 (multiple C2 and transmembrane domain containing 2)
- TENM4 (teneurin transmembrane protein 4)
- PLK2 (polo like kinase 2)
- SIPA1 (signal-induced proliferation-associated 1)
- HLX (H2.0 like homeobox)
- TRIM9 (tripartite motif containing 9)
- C1RL (complement C1r subcomponent like)
- SULT1A2 (sulfotransferase family 1A member 2)
- AP5S1 (adaptor related protein complex 5 subunit sigma 1)
- HROB (homologous recombination factor with OB-fold)
- C22orf46P (chromosome 22 open reading frame 46, pseudogene)
- SPRY1 (sprouty RTK signaling antagonist 1)
- PLPP3 (phospholipid phosphatase 3)
- ZNF302 (zinc finger protein 302)
- ANOS1 (anosmin 1)
- KIF11 (kinesin family member 11)
- SLITRK5 (SLIT and NTRK like family member 5)
- RAMP1 (receptor activity modifying protein 1)
- ZXDC (ZXD family zinc finger C)

Gene set: STOCK1N-35215-6427
